Set: ADARB2
Species: Homo sapiens
Database: Harmonizome dataset LINCS L1000 CMAP CRISPR Knockout Consensus Signatures
Description: adenosine deaminase, RNA-specific, B2 (non-functional). This gene encodes a member of the double-stranded RNA adenosine deaminase family of RNA-editing enzymes and may play a regulatory role in RNA editing. [provided by RefSeq, Jul 2008] (NCBI Entrez Gene Database, 105)
Link: https://ncbi.nlm.nih.gov/gene/105
Set type: gene perturbation
Association: gene-gene associations by differential expression of gene A following perturbation of gene B
Measurement: gene expression by L1000 assay

Increased expression (249):
MAP7, SERPINE2, TMEM158, AZGP1, LTF, SPOCK1, MAP3K5, PRAME, COCH, SCGB1D2, SOX9, TPSAB1, NID2, LEF1, KANK1, ADM, SERPINB2, P3H2, TGFB1, CRISP3, SRC, DCT, IPO13, JCHAIN, KLK11,
FGFR3, PAX5, AUTS2, PDZRN3, PLXNB2, DSP, AEBP1, PIEZO1, LGR5, RIPK4, PYGB, CD79A, STAT5B, IRS2, SCGB2A2, CA12, DLK1, ADCY1, GJA1, DDAH1, MICAL1, RANGAP1, NVL, CD19, QPCT,
POU2AF1, PFKL, PACSIN2, RNF43, CSRP2, CST1, MLPH, LRRC15, PERP, ACADVL, CDK5RAP3, PPP3CA, YARS1, CST7, ACSM3, HGS, CELSR1, PILRB, MYO6, SORBS2, ADD3, KLK3, SLC1A1, MMP9, S100A12,
ABCC4, TULP4, TFF1, GRWD1, CTBP2, MMP1, HMGCS2, PFKM, OLFM4, OS9, GTPBP1, TTC3, PIP, DNAJA3, HSPB1, F12, BGN, RRBP1, DGKZ, CYFIP2, MYB, CD38, ARHGEF1, PTK2B, DEGS1,
SAFB2, STK26, TRIB2, SLC38A10, PXN, SRD5A1, COL7A1, KLK2, IGLL1, MZB1, LUC7L3, EPB41L2, ECM1, HMGA1, BCR, ZNF395, MYH9, TMPRSS2, ABCF1, CTSD, CCL5, FASN, FAAP100, VGLL4, LOXL1,
IKZF1, DVL1, RRS1, BAZ1B, EIF3B, CFTR, PMEL, RHOB, FAM53B, NOP53, S100A7, LRFN4, COL6A2, SMG7, SLC25A1, SKIC2, COL9A2, ACO2, NTS, PRG2, TXLNA, SLCO4A1, CDC34, ZSWIM8, NSUN5P1,
MTCL1, KCNN4, NUMA1, KEAP1, TCN1, AP3D1, ALCAM, PAN2, NOC2L, IGSF3, DGS2, EXOC7, KIAA0930, MARCKSL1, TGFB1I1, GGA1, SREBF2, CDH17, TNK2, UPF3B, SLC39A14, SPEN, UPF1, NKX3-1, TSPO,
FAM117A, CHKB, PDXDC1, CYP1B1, UXT, INHBA, SLC6A8, SPATA20, TDO2, S100A8, SAFB, BASP1, TTLL12, CLCA2, ACP3, LCN2, CLCN7, INTS1, FGR, GMPR, CTPS1, SBF1, PPFIBP2, MAD1L1, HNRNPH3,
NDRG1, GALC, SNPH, GTF3C1, CENPB, UPF3A, MED15, MN1, TARP, GALNT7, MICAL3, PRKCSH, MAGEA3, GNG12, ERCC5, DPEP1, SNRNP70, VPREB3, PLEKHM2, SLC4A2, ARHGAP1, MAZ, TCIRG1, KRT16, TYMP,
CUL4B, TTC17, RCAN1, AKT1, TPD52L1, TBCD, WLS, CBS, RNF40, LONP1, EIF5A, TBX3, TNFRSF14, CLUH, ZMIZ2, VPS16, AMPD2, MEIS2, MED22, JUP, TCL1A, KDM3B, KLRK1, SUN2

Decreased expression (250):
TXNDC9 LSM5 MT1E IFI27 CGRRF1 EGR2 VSIG4 MT1F IFI44L SELENOP CPVL MGP FABP4 FABP5 PRDX2 HOPX EVI2A EXOC5 PEG3 DOK5 TMEM100 TFPI PLN C1orf54 MS4A4A
CHRDL1 HIGD1A CXCL8 LY96 TPBG CLIC5 YIPF5 RGCC ISG15 EDN3 CD93 RNASE1 ITM2A MFAP5 GIMAP6 VAMP8 RBMS1 GDE1 ATG5 CA2 CYP4B1 FCGBP SPARCL1 TMT1A MS4A6A
MNAT1 F13A1 CD163 ARID4A XPO7 HNMT PCLAF DEFB1 IFI44 ADIRF TRPS1 KCTD12 IFIT1 TGFBR2 ATP5MG OLFML3 CDC42 CXCL14 IFITM1 MYL12B LEPROT MAFB LGALS13 MT1H FGL2
LYVE1 COX7B MRPS28 CCNE2 RCN2 JPT1 CLEC2B HACD3 NAT1 CTSC TM6SF1 THBD SDHD ESR1 DMAC2L MRPL13 MIR22HG RDX ASAP1 SGPP1 MT1HL1 DCPH1 ZFYVE21 EIF5 MECOM
RPRD1A AP1S1 MTUS1 CFI MSR1 LSM1 IGF1 CRK RASSF2 COMMD8 PPARG PSMA3 FZD6 MOB4 RPP14 GGH PFDN4 TIGAR P2RY14 ARPC5 A2M MT2A SDC2 GTPBP8 MRPL19
SKIC8 CA4 CLCA4 ACTA2 GSTM3 C1QB CSNK1A1 MT1M IFI16 CRABP1 RBM3 PKIA NDUFB3 TYROBP MS4A12 DENND1B OGN COMMD10 GPR183 NELL1 GIMAP4 TMEM126B B3GALNT1 TCIM SLC35G2
ARHGEF6 SELENOT TPRKB MCL1 CFD STK17A SLC35A5 LYPLA1 ANXA1 ANOS1 ACTR10 MT1X TMEM70 DUSP11 PEX2 ARHGDIB MT1G HTR2B STOM HOMER1 NDUFV2 ASNSD1 SPIN1 ABCA8 S1PR1
ACYP2 PCSK5 MYO5C DLAT LMO2 DAZAP2 MRPL39 COQ10B RSL24D1 BZW1 TXN CCL14 PIGC STAB1 ENSA PLA2G2A ARL5A BST2 LY6H CPE LYRM2 CLEC3B DCK GOLT1B TIMM8B
CEL TFDP1 CALCRL LIPT1 AKR1B10 DPYD GLRX3 TMEM230 NDUFAB1 SCRG1 ATP5MC3 HSPD1 EMCN ARHGEF3 ERGIC3 HOXA5 IL32 STARD13 ADH1B SNAPC1 TIMM22 SST AP1S2 AKR1C2 GNAS
PLAT CCK MAGT1 ASS1 BEX3 ADGRF5 PDE1A PRNP SRPX2 VBP1 TACSTD2 TRAM1 BAG2 TRIM22 CHEK1 ASF1A UQCRC2 PSMA6 SCAMP1 MXRA5 NPY1R AK4 GMFG GRAMD2B CHMP2B
